Diflunisal-207 mg/kg in Corn Oil-Rat-Kidney-5d
Rattus norvegicus, Enrichr library DrugMatrix

Set type: genes differentially expressed in rat or human cells and tissues after a compound
Resource: https://ntp.niehs.nih.gov/drugmatrix/

Up-regulated or higher (290):
Resf1, Alb, RGD1563521, Kcna2, Lgals3, Ndufb8, Ezr, Selenof, Rexo2, Tmed2, Rarres2, Hmox1, Psma4, Bex3, Fkbp5, Acsl1, Ldhal1, Etfb, Gda, Fads1, Tmem252, Sctr, Mif, Cox7a2l, Rpl39,
Tagln2, Atp5mc1, Uap1l1, Ccn2, Etnk1, Cib1, Mrpl32, Fth1, Tnfrsf12a, Acsl3, Tes, Ndufa5, Hdac1, Snrpb, Hprt1, Comt, Ddx1, Cubn, Lamtor2, Ubl3, Acadvl, Rab11a, Prodh1, Tbca, Ndufv2,
Plrg1, Rapgef5, Mrps9, Myh9, Tgoln2, Herpud1, Cops9, Atp5f1d, Ythdf1, Park7, Fabp1, Wbp1l, Sccpdh, Rbm8a, Wfdc2, Fmc1, Cldn3, Acly, Tceal8, Rps6, Ctnnal1, Hsd11b2, Ndufb10, Rps10, Slc25a4,
Tfrc, Etf1, Tbce, Ppp2ca, Fhl1, Psma6, Mtx2, Decr1, Spag9, Anp32a, Rpl23, Cxcl12, Pmvk, Slc22a1, Tmem256, Kdelr1, Ca2, Mrps14, Uqcrc2, Rab17, Ctsh, Ipo7, Rbp1, Diaph1, C5h1orf210,
Sptlc1, Bola1, Hadhb, Psph, Use1, Churc1, Mrpl16, Rpsa, Sephs1, Eif2s1, Anxa5, Hmga2, Popdc2, Sec23b, Afg3l2, Emc10, Isyna1, Hipk1, Msmo1, Chd1l, Bsg, C5h1orf174, Uba2, Ube2b, Acaa1b,
Sparc, Cmbl, Cs, Mrpl43, Pacc1, Psmb3, Dusp11, Psmb7, S100a4, Mrps23, Pdcd2, Pcbp1, Rpp14, Ndufb5, Ube2e2, Rps11, Rbis, Egf, Acaa2, Grpel1, Arl8b, Wls, Zfp598, Chchd3, C1h11orf98,
Rps19, Epb41l5, Sdf4, Pitpnb, Hmgb1, Mrpl9, Gemin6, Nupr1, Adora3, Psmd5, Eif5, Spp1, C13h1orf116, Col6a3, Cyp51, Atp5mf, Mrpl28, Ciao2a, Rps20, Timm13, H2az2, Ctla2a, Psmc2, Creld2, Anapc11,
Mgp, Nop53, Lsm14a, Mrpl11, Psmb4, Rnaset2, Zfp36l2, Khk, Rnasek, Trir, Trim28, Lyz2, Tsc22d4, Ctnnbl1, Micos10, Rpl12, Cert1, Eef2, Atp6v0b, Nudt4, Arl6, Rpl6, Dnaja2, Vegfa, Fam120a,
Acta2, Nob1, Upp1, Eif4a1, Tsc22d3, Dstn, Mier1, Cic, Rps15, Hspe1, Nedd4l, Sar1b, Scd2, Eef1b2, Fgf9, Hspa5, Rpl10a, Idi1, Tagln, Adtrp, Cstb, Cdh1, Rhcg, Sod2, Dnpep,
Gstp1, Snx2, Ppcs, Ttc1, Acot9, Mrpl53, Cyp2e1, Mgmt, Anxa1, Card19, Rpl10, Fxyd2, Ren, Smim7, Hmgn1, Habp4, Tns1, Arf4, Pnpla2, Pisd, Serbp1, Cela1, Csrp1, Mrps12, RGD1565157,
Cox7b, Ccdc47, Cryab, Dab2ip, Rpl32, Psmd12, Stmn1, Bnip3l, Ndufa10l1, Rbm39, Fndc3a, Nit2, Gspt1, Ssr2, Odc1, Ankrd13c, Tardbp, Yipf1, Samm50, Trpm7, Son, Psme2, Fahd2a, Fbl, Rab5if,
Auh, Napg, Atp5f1c, Defb1, Zdhhc16, Lamb1, Psma5, Mfn2, Bckdhb, Skic8, Msrb1, Mxd4, Gdi2, Ldha, Ctsf

Down-regulated or lower (310):
Aadat, Abhd14a, Abhd14b, Abhd17c, Acadm, Acox1, Acsm2, Acy1, Adss2, Agpat1, Agxt2, Ahcy, Ak3, Ak4, Akr1a1, Akr7a3, Alad, Aldh6a1, Amacr, Amfr, Ankrd46, Anp32e, Anpep, Ap2m1, Apcs,
Apoo, Araf, Arl2bp, Arpin, Atp1b1, Atp5f1a, Atp5mc2, Atp5pb, Atp5po, Atp6ap2, Atp6v0e2, Atp6v1a, Atp6v1c1, Bach1, Banf1, Bckdk, Bdh2, Bkgd, Bola3, Btbd2, Btf3, Btg2, Bzw1, C13h1orf115, C17h6orf62-ps1,
C1qbp, Calb1, Calml4, Cbx6, Ccni, Ccs, Cd63, Cdc42, Cdo1, Ces1c, Cfl1, Chpt1, Chtopl1, Ciapin1, Cisd1, Cisd3, Clcn1, Clp1, Clpx, Cltc, Cltrn, Cndp1, Cnpy3, Coa5, Copz1,
Cotl1, Cpq, Crtap, Crym, Cryz, Csad, Csde1, Ctbp1, Ctdsp1, Cux1-ps1, Cx3cl1, Cycs, Dao, Dcn, Dcxr, Ddc, Ddx6, Degs1, Dgkg, Dhtkd1, Dio1, Dmgdh, Dpp4, Dpys, Dram2,
Dus1l, Dusp3, Dusp7, Echs1, Eci3, Ehd1, Eif4g2, Elovl1, Enpep, Entpd4, Espn, Fam98a, Fbh1, Fbp1, Fbxo9, Fcgrt, Fmo1, Fmo3, Folr1, Fos, G0s2, G6pc1, Galm, Galnt11, Gatm,
Gc, Gclc, Gclm, Ggh, Gipc2, Gk, Glod5, Glul, Glyatl2, Gprc5c, Gpx3, Grhpr, Gss, Gsta2, Gsta3, Gstt3, Gucy1b2, Haao, Hacl1, Hao2, Hbs1l, Hdac6, Hibadh, Hif1a, Hnmt,
Hoga1, Hpn, Hsbp1, Hspa8, Htra1, Id2, Idh3g, Igfbp5, Igsf11, Immt, Inmt, Ivns1abp, Jun, Kat2b, Kiaa1191, Kifc1, Klc4, Klf9, Kmt5a, Lad1, Lamp1, Lamtor1, Ldhd, LOC103690178, LOC302085,
Lrp2, Lrpap1, Lypla2, Lyplal1, Macrod1, Maf, Manba, Mbd3, Med25, Mgat3, Mgst1, Mpp1, Mpst, Mrfap1, Mrps16, Mrps24, Mrps5, Mrps7, Mtarc2, Ndel1, Ndrg1, Ndufa3, Ndufaf8, Ndufb11, Nedd4,
Nherf1, Nipsnap1, Nit1, Nlgn2, Nlrp6, Nme3, Nptxr, Nr1h4, Oplah, Osbpl9, P4hb, Pabir1, Pah, Palm2akap2, Papss1, Pccb, Pck1, Pdia3, Pdk2, Pecr, Pgam1, Pgap6, Pgcka1, Pgrmc1, Pkig,
Plau, Plekhb2, Plpp3, Pnrc1, Ppp1cc, Ppp2r1b, Prelid1, Prkag1, Prodh2, Prss8, Psat1, Psmg1, PTHR1, Ptpa, Pts, Pttg1ip, Pxmp4, Pyroxd2, Rab11b, Rab29, Rbpms2, RGD1561181, RGD1564906, RGD1565889, Rheb,
Rida, Rmnd5a, Rps8, RT1-Da, Scnm1, Sdhd, Selenbp1, Selenop, Serp1, Sert1, Sgta, Shmt2, Slc17a5, Slc19a1, Slc22a12, Slc22a18, Slc22a2, Slc22a5, Slc25a10, Slc25a3, Slc25a30, Slc25a45, Slc25a52, Slc29a3, Slc37a4,
Slc39a8, Slc3a1, Slc4a4, Slc6a18, Slc7a7, Slco1a1, Smagp, Smpd1, Snw1, Sod1, Sostdc1, Spp2, Sptbn1, Srsf5, Stmp1, Stt3b, Sub1, Dst, Sumo3, Swi5, Taldo1, Tcp1, Thada, Tmem183a, Tmem51,
Tpp1, Tpt1, Txn1, Txnip, Ube2z, Umod, Upb1, Urod, Vdac2, Zfp36
